# Plicamycin_Hs 766T

Organism: Homo sapiens
Source: Harmonizome dataset Tahoe Therapeutics Tahoe 100M Perturbation Atlas
Set type: drug perturbation
Association: gene-drug perturbation associations by differential expression of gene following drug perturbation
Measurement: gene expression by RNA-seq

Plicamycin perturbation in Hs 766T cell line (Tahoe Therapeutics)

Increased expression (100):
MSN, MYH9, PTMA, KCNMA1, MTSS1, HERC4, HSP90AB1, ANO1, TRIO, MEF2A, KRT17, AKAP13, GBE1, NAV2, PSD3, PCBP2, PTK2, PICALM, RAI14, MCL1, HMGA2, KDM6A, SLC35F3, HIVEP3, TPM3,
GRB10, RCOR1, TIMP3, RPL3, PDLIM5, TNIP1, RPS12, LAMC2, ESYT2, INTS6, MBOAT2, FNDC3B, HSP90AA1, PDE4D, PLS3, NPM1, MYO10, BNIP3L, NCOR2, ABTB2, PTPRJ, HNRNPA2B1, MACF1, CBFA2T2, UBA6,
DNAJC5, PALM2AKAP2, HIVEP2, ASAP1, DIAPH1, ITCH, KMT2E, INSIG2, MAP4K4, HDGF, FRMD6, KTN1, RNF145, HNRNPU, PGK1, ANKRD11, SLC2A1, ATP2B4, DHFR, ASAP2, ECPAS, SLK, EEF1A1, SET, FNIP1,
RPS18, FAM13A, LUC7L3, FAM120A, INPP4B, CD9, FMNL2, HSP90B1, VEGFA, HNRNPA1, LAMC1, RNF217, MYL6, NAP1L1, ALCAM, SPATS2, ITPR3, RNF19B, ADAMTS16, DLGAP4, RASAL2, THSD4, SETD5, ATP13A3, ZCCHC7

Decreased expression (100):
- GAPDH (glyceraldehyde-3-phosphate dehydrogenase)
- CD55 (CD55 molecule (Cromer blood group))
- EMP1 (epithelial membrane protein 1)
- IL1RAPL1 (interleukin 1 receptor accessory protein like 1)
- CD44 (CD44 molecule (IN blood group))
- TPT1 (tumor protein, translationally-controlled 1)
- OSMR (oncostatin M receptor)
- IGF2 (insulin like growth factor 2)
- FOXO1 (forkhead box O1)
- HSPA5 (heat shock protein family A (Hsp70) member 5)
- FOXP1 (forkhead box P1)
- H1-0 (H1.0 linker histone)
- CLU (clusterin)
- CAV1 (caveolin 1)
- ITGA2 (integrin subunit alpha 2)
- LDHA (lactate dehydrogenase A)
- RPS21 (ribosomal protein S21)
- ANXA2 (annexin A2)
- PTPN13 (protein tyrosine phosphatase non-receptor type 13)
- FN1 (fibronectin 1)
- NRG1 (neuregulin 1)
- MBNL1 (muscleblind like splicing regulator 1)
- HLA-B (major histocompatibility complex, class I, B)
- IFITM1 (interferon induced transmembrane protein 1)
- PLAT (plasminogen activator, tissue type)
- AHNAK (AHNAK nucleoprotein)
- TMSB10 (thymosin beta 10)
- BMAL2 (basic helix-loop-helix ARNT like 2)
- AOPEP (aminopeptidase O (putative))
- HSD17B2 (hydroxysteroid 17-beta dehydrogenase 2)
- ARL6IP1 (ARL6 interacting reticulophagy regulator 1)
- S100A10 (S100 calcium binding protein A10)
- ARF1 (ARF GTPase 1)
- IGFBP4 (insulin like growth factor binding protein 4)
- VDAC1 (voltage dependent anion channel 1)
- NAMPT (nicotinamide phosphoribosyltransferase)
- NDRG1 (N-myc downstream regulated 1)
- BCL2L1 (BCL2 like 1)
- ETS2 (ETS proto-oncogene 2, transcription factor)
- IFITM3 (interferon induced transmembrane protein 3)
- YWHAB (tyrosine 3-monooxygenase/tryptophan 5-monooxygenase activation protein beta)
- IFI16 (interferon gamma inducible protein 16)
- LMNA (lamin A/C)
- FTH1 (ferritin heavy chain 1)
- RPS24 (ribosomal protein S24)
- HM13 (histocompatibility minor 13)
- PALLD (palladin, cytoskeletal associated protein)
- ARPC2 (actin related protein 2/3 complex subunit 2)
- SULF1 (sulfatase 1)
- SEC31A (SEC31 homolog A, COPII component)
- DUSP4 (dual specificity phosphatase 4)
- NEK7 (NIMA related kinase 7)
- STC1 (stanniocalcin 1)
- FTL (ferritin light chain)
- RPLP2 (ribosomal protein lateral stalk subunit P2)
- GNAS (GNAS complex locus)
- PARP4 (poly(ADP-ribose) polymerase family member 4)
- ZNFX1 (zinc finger NFX1-type containing 1)
- ITGBL1 (integrin subunit beta like 1)
- LOC112694756 (uncharaterized LOC112694756)
- CAVIN1 (caveolae associated protein 1)
- IER3 (immediate early response 3)
- POLR2A (RNA polymerase II subunit A)
- SAMD9 (sterile alpha motif domain containing 9)
- RPL34 (ribosomal protein L34)
- PPDPF (pancreatic progenitor cell differentiation and proliferation factor)
- TXNRD1 (thioredoxin reductase 1)
- FSCN1 (fascin actin-bundling protein 1)
- MECOM (MDS1 and EVI1 complex locus)
- RRBP1 (ribosome binding protein 1)
- TMEM263 (transmembrane protein 263)
- DPYD (dihydropyrimidine dehydrogenase)
- IRF1 (interferon regulatory factor 1)
- CD99 (CD99 molecule (Xg blood group))
- EHF (ETS homologous factor)
- SDCBP (syndecan binding protein)
- ZNF217 (zinc finger protein 217)
- ITGA6 (integrin subunit alpha 6)
- S100A9 (S100 calcium binding protein A9)
- RPS23 (ribosomal protein S23)
- MAP1LC3B (microtubule associated protein 1 light chain 3 beta)
- MT2A (metallothionein 2A)
- TNFRSF10D (TNF receptor superfamily member 10d)
- MDK (midkine)
- ARFGEF2 (ARF guanine nucleotide exchange factor 2)
- ADIRF (adipogenesis regulatory factor)
- EPB41L1 (erythrocyte membrane protein band 4.1 like 1)
- MKI67 (marker of proliferation Ki-67)
- LMAN1 (lectin, mannose binding 1)
- CALU (calumenin)
- SCD (stearoyl-CoA desaturase)
- ARPC5 (actin related protein 2/3 complex subunit 5)
- RPS8 (ribosomal protein S8)
- LDLR (low density lipoprotein receptor)
- RIN2 (Ras and Rab interactor 2)
- HLA-E (major histocompatibility complex, class I, E)
- SYPL1 (synaptophysin like 1)
- UBE2V1 (ubiquitin conjugating enzyme E2 V1)
- RBM39 (RNA binding motif protein 39)
- SLC45A4 (solute carrier family 45 member 4)
